# Palmatine (chloride)_RKO

Organism: Homo sapiens
Source: Harmonizome dataset Tahoe Therapeutics Tahoe 100M Perturbation Atlas
Set type: drug perturbation
Association: gene-drug perturbation associations by differential expression of gene following drug perturbation
Measurement: gene expression by RNA-seq

Palmatine (chloride) perturbation in RKO cell line (Tahoe Therapeutics)

Increased expression (100):
HSP90AA1, SGMS2, IMMP2L, PHC2, FRMD6, ZNF438, STAT1, ABL2, ZEB1, HNRNPA2B1, ARHGAP22, HMGA2, MT2A, IFI16, AGO2, HSP90AB1, NAV3, EIF2AK2, SP100, EXT1, GFPT2, MCL1, IFI6, MAPKAP1, RIGI,
ANK2, HDAC9, DNAJC5, MX1, ASPH, RAD51B, HSPD1, EFNB2, TFPI, RPS2, STC1, NAV2, PTPN1, LRBA, SMYD3, EXOC4, ENO1, SERBP1, PRKDC, RPS12, ASAP2, RRM2, PTPRG, PITPNC1, INTS6,
RCOR1, SFPQ, RPL7, APLP2, TRAPPC9, ASAP1, SEMA3A, FHIT, CALM1, CAPRIN2, CCT6A, CAST, VPS13B, SIPA1L1, RAB7A, SET, WWOX, PUM3, NRDC, CORO1C, TM4SF19, ITPR2, KRR1, GALNT18, EIF4G3,
ZSWIM6, TM4SF1, PARP14, ZFP36L1, HNRNPM, ANXA2, THADA, DNAJA1, PLSCR1, PA2G4, PHF14, CMSS1, KPNA4, DDX60L, SLC4A7, PNPT1, TPM3, XRN2, ZC3HAV1, EFL1, ADTRP, C6orf62, TASOR2, ITGB1, YWHAB

Decreased expression (100):
HSPA5 DLC1 RPS6 LAMB3 HSP90B1 TTR EEF2 ACTG1 GOLGA4 ELL2 RPS21 ZFAND3 KDM3A RPS19 KMT2C TMSB10 RPL8 ZNF292 PRRC2B TRIO RPL35A RAD21 RPL4 TPD52 PPP2R2A
RPL34 RRBP1 SRRM2 UBR5 RPLP2 IGF2BP2 USP3 NUP58 RPL26 TXNRD1 DIAPH3 PABPC1 RB1CC1 RBPJ RLF TEAD1 EIF1 RPL32 RBM25 GARS1 ARHGEF28 ACSL4 GLG1 RPL23 CNOT2
ARID2 USP34 JUN CHD7 SBF2 RPL35 RPL14 FMNL2 BRWD3 RPL37A SMURF1 CYRIB RPL12 GNAS POLR2A RPL13A RPL19 PCNX1 NF1 LCORL POU2F1 ARFGEF3 PHIP NPM1 NSD3
RPLP1 WDR45B OLA1 AHNAK MARCHF6 RPS24 AKAP9 NDRG1 MYL12A MKI67 ARPC2 ZMYM2 PRRC2C MAP3K2 CD2AP HDLBP NIPBL TM9SF3 RAB2A CTIF SETX PRKRIP1 ENO2 ERO1A KDM7A
